Silenced gene: FBLN1
Species: Homo sapiens
Database: CM4AI KOLF21J CRISPRi Gene Perturbation Atlas, Harmonizome

Up-regulated genes (194):
OR2J3, GP1BB, FHOD3, HAL, TBC1D21, SLC17A1, KCNK9, OR52H1, CPB1, FNDC8, GRAP, TMEM67, POU2AF1, OC90, RIIAD1, EFNA1, TSHZ1, DCAF4L1, MBOAT4, SMIM47, IL10RA, SYK, SERPINE1, RNF103, IL16,
LYVE1, KRTAP21-1, LOC112694756, CD34, PNLIPRP1, ACE2, ITGA10, LTB4R2, FYB2, CLEC4D, KCNJ9, WFDC1, GFAP, PPP2R5E, DNAJA1, C8orf89, CTSF, OR56B1, CHRNA2, RLN3, VNN2, KISS1R, SLC51B, LYPLA2, GALK1,
PNPLA4, COLEC10, MAB21L1, PODN, NLRP1, TUBA3D, ZNF831, SERTM2, CARD9, SCNN1B, BCL2L15, ANGPTL7, PROP1, CYP8B1, TAS1R1, CEP250, PSMA8, SLC25A52, CEACAM21, EDN3, PANO1, DMTN, DUOX2, ST6GALNAC1, SLC30A4,
PIGZ, NPBWR1, LY96, PRSS41, PRR15L, HLA-DQA2, BHMT2, THOC6, ANKRD40CL, PRR13, TASP1, C2CD4B, PATE2, PDZRN3, ELANE, ZNF534, SECTM1, BIN1, RHBDF2, PTPRH, CCDC185, TCP11L2, TMOD4, ANXA8, APBB1IP,
CIMAP1D, GABRD, GPR62, SIGLECL1, YOD1, PIH1D2, ELFN2, HMGCLL1, SUN3, MTIF2, TRIM55, MUC20, GFRAL, ANKK1, GOLGA8R, SIX2, WDR90, PTH1R, ABHD17C, ZNF337, R3HDML, SH2D1A, ATP23, DYDC1, ALDOC,
SLC46A2, CD53, DKK1, ECT2L, MAGEB3, C2CD4A, NUTM2F, WFDC13, TMEM275, TRIM75, RAB30, C3orf80, PDC, CELA2A, MAS1, SMIM40, IL19, ANKRD2, JMJD7, MYZAP, FADS3, NRSN1, RIN1, IFIT2, DCAF10,
TMEM151A, XCR1, FN1, MAEL, OR6F1, NUTM2B, CLEC5A, ZCCHC12, LRCOL1, CPLX1, PALS1, FXYD2, HBA2, C20orf144, PAX6, EPPIN, DSC3, AMTN, CXCL2, BIRC3, ODAM, ERICH6, DUSP9, H4C13, DIPK1A,
YPEL4, MYO15A, APBA2, CAPNS2, LY6H, FBXO39, CFAP276, SLC34A2, CABLES2, EPHB3, TNFSF10, ATOH8, ZNF99, S100G, LCP1, LRRC3C, SPINK4, PNCK, OR1C1
